Organism: Rattus norvegicus
Source: Enrichr library DrugMatrix
Set type: genes differentially expressed in rat or human cells and tissues after a compound
Resource: https://ntp.niehs.nih.gov/drugmatrix/

Up-regulated or higher (303):
Abcc1, Abra, Acaa2, Acadvl, Adamtsl4, Adipor2, Adora3, Adprhl1, Adprs, Adsl, Auh, Aifm1, Aldh3a1, Aldh6a1, Anapc11, Anxa5, Aoc3, Apln, Aqp7, Armc10, Asic3, Atf3, Atp5f1a, Atp5f1c, Atp5mc1,
Atp5mc3, Atp6v1f, Baat, Babam1, Bach1, Bag3, Baiap2, Banf1, Bmpr2, Bnip1, Brd2, C1qbp, C1qc, Camk2g, Capn15, Cavin3, Cblb, Ccng1, Ccnt2, Cd63, Cdc42, Cdc42ep4, Cdh13, Cdkn1a, Cebpd,
Ciao2b, Ciapin1, Cisd1, Clcn1, Clp1, Clu, Cmbl, Cops9, Coq10a, Coq9, Cox14, Cox8b, Cpd, Cpne3, Creg1, Cryab, Csde1, Ctdsp1, Ctsl, Cul3, Cyb5b, Cyp26b1, Cyp4b1, Dab2ip, Dapk1,
Ddc, Ddx27, Ddx6, Decr1, Desi2, Dgat2, Dhrs7c, Dnajb9, Dnajc8, Dram2, Dusp2, Dusp7, Dync1li2, Ece1, Eef1b2, Eef1g, Ehd1, Eif3g, Eif5, Enc1, Esd, Etf1, Fam107a, Fam111a, Fam162a,
Fcf1, Fcgrt, Fgf1, Fgl2, Fh, Filip1, Fkbp5, Fmc1, Fmo1, Foxa3, Furin, Gadd45a, Galnt2, Gatad2b, Gbe1, Gda, Gfpt2, Glod5, Glul, Gnb1, Gpcpd1, Habp4, Hadh, Hadhb, Hbs1l,
Herpud1, Hhatl, Hmga2, Hrc, Hrg, Hspa8, Id1, Id3, Igfbp3, Igfbp6, Inhbe, Isg20l1, Itm2c, Ivns1abp, Kcnk3, Klf4, Klf9, Pnp, Kmt5c, Lamp1, Ldaf1, Lgals3, Lman1, Lmcd1, Lmod2,
LOC120101643, Ltbp4, Lyve1, Macrod1, Mag, Mcee, Mcrip2, Med1, Mfge8, Mgat3, Mgp, Mrpl18, Mrpl43, Mrpl45, Mrps27, Mrps35, Mtdh, Mxd4, Myl3, Myo9b, Mypn, Napa, Ndufa10l1, Ndufa3, Ndufaf8,
Ndufb11, Ndufb5, Ndufb7, Ndufb8, Ndufs7, Nexn, Nlgn2, Nptxr, Nrbp1, Nsmce1, Olig1, Oxa1l, Oxr1, Pacc1, Palm2akap2, Paqr6, Park7, Pcca, Pccb, Pdk4, Pdlim3, Pdlim5, Pecr, Pex19, Pgap6,
Phb2, Pkd2, Pkig, Pmvk, Pnpla2, Pola2, Polr2i, Popdc2, Ppa1, Ppp1r3c, Ppp4r3a, Prkar2a, Prodh1, Psmd11, Psmd2, Psmd6, Psme1, Ptpn11, Pts, Puf60, Qki, Rab4a, Rabl6, Rai14, Ramp2,
Rapgef5, Rarres2, Rbm10, Retsat, RGD1561181, Rock2, Rpl23, Rpl32, Rpl39, Rpp14, Rps11, Rps17, Rps3a, Rps8, Rtn1, S100b, Schip1, Scn4a, Sdhb, Sertad1, Sesn1, Sf3b2, Sgcb, Slc25a4, Slc38a2,
Slc6a18, Slc7a9, Snw1, Sox18, Sptbn1, Stat2, Stat3, Stmp1, Suclg1, Sult1a1, Dst, Sumo3, Tacr1, Tagln2, Tcea3, Tcp1, Tcp11l2, Timm17a, Timm23, Tmem134, Tmem147, Tmem256, Tmem38a, Tmem82, Tnfrsf12a,
Tnni3, Tns1, Tomm22, Tpm2, Tpt1, Trim63, Trnt1, Tsc22d3, Tsc22d4, Ttn, Tubb4b, Txnip, Ube2f, Ubl3, Uqcrh, Use1, Usp2, Utp3, Vdac2, Vdac3, Vps51, Vwf, Wbp1l, Wbp2, Wdr83os,
Xirp1, Ybx1, Ybx3

Down-regulated or lower (297):
Acadl, Acadm, Acads, Ackr3, Acot13, Acsl1, Acta2, Agl, Akr1b1, Akr1c14, Akt2, Alas1, Aldh3a2, Ankrd10, Anp32e, Arf4, Arf5, Arhgap21, Arl2bp, Arl6ip5, Atp1b1, Atp5mf, Atp5pb, Atp6v0b, Babam2,
Bckdhb, Bckdk, Bmal1, Bri3, Btbd1, Btf3, Bzw2, Calm2, Calm3, Canx, Casq2, Cavin1, Cavin2, Cbx6, Ccdc141, Ccni, Cd1d1, Cd36, Cd74, Cdc50a, Cfap20, Chpt1, Chrna1, Ckm, Clns1a,
Cltc, Col4a1, Col5a3, Copa, Copb2, Cops6, Coq3, Coq5, Cox5a, Cox6a2, Cox7b, Cpt1b, Cpt2, Crat, Cs, Csrp1, Ctbp1, Cxxc5, Cycs, Depp1, Dhrs1, Dlc1, Dnaaf9, Dnpep, Doc2g,
Dock9, Dsp, Dstn, Dusp3, Dynll1, Efr3a, Eif4a1, Eif4e, Eln, Emc10, Ets1, Ezr, Fabp4, Fblim1, Fhl2, Fos, Fth1, Fxr2, Fyco1, Fzd5, G0s2, Gatad1, Gclm, Gipc2, Gja1,
Gmpr, Got2, Gpx3, Gstp1, Gypc, Hcfc1r1, Hibadh, Hk1, Hltf, Hmgn3, Hnrnpk, Hopx, Hprt1, Hsf1, Hspb6, Hspb7, Hspb8, Hspe1, Htra1, Htra3, Ibsp, Idh3g, Igfbp5, Immt, Inpp5a,
Isca1, Itgb1, Kdelr1, Kiaa1191, Kmt2b, Kmt5a, Lage3, Lama4, Lamb2, Ldb3, Ldha, Ldhal1, Ldhb, Lix1l, LOC100910973, LOC685548, Loxl1, Lrrc4b, Luc7l2, Lum, Man1c1, Map1a, Marchf6, Mavs, Mdh1,
Micos10, Mims1, Mmp15, Mpc1, Mrps16, Msh2, Mtmr6, Myadm, Mybpc3, Myh9, Mylk3, Nap1l4, Ndrg4, Ndufb10, Ndufs6, Ndufv2, Nek7, Cbfb, Nme2, Nnt, Nptn, Nr0b2, Nr2f6, Nrep, Nsa2,
Nudt4, Obscn, Ola1, Osbpl9, Ostf1, P4hb, Pabir1, Pde4dip, Pdia3, Pdk1, Pdk2, Pdrg1, Penk, Pfdn5, Pfkm, Pgk1, Phldb1, Pitpnb, Plaa, Plekhb2, Pln, Pls3, Plxnd1, Pmp22, Pnrc2,
Pole4, Ppif, Ppp1cb, Ppp1cc, Ppp1r14c, Ppp1r9b, Ppp2r1b, Prkar1a, Prph, Psma1, Psma4, Psma5, Psmb7, Psme4, Tep1, Rab11a, Rab11b, Rab3a, Rack1, Rad23b, Rbm39, Rcan2, Rev3l, Rhoa, Rnf7,
Rnps1, Rpl10, Rpl29, Rps15, Rps6, Rpsa, Rrad, S100a16, S100a4, Sccpdh, Scn1b, Scoc, Scp2, Sdcbp, Sdhd, Sec31a, Selenof, Selenop, Selenow, Shank3, Slain2, Slc12a7, Slc25a20, Slc25a3, Slc35f5,
Slc4a3, Sln, Smad5, Smim3, Smpd1, Snx33, Sod2, Sorbs1, Sorbs2, Sparc, Sparcl1, Spink8, Srsf11, Srsf5, Strip1, Strn4, Stx17, Swi5, Sypl1, Tarbp2, Tjp1, Tmed2, Tmem14c, Tmpo, Tnni3k,
Tnnt2, Tpm1, Tppp3, Trim35, Tsc22d1, Tspan12, Tuba1b, Txndc12, Txndc15, Ubr5, Ugp2, Unc5a, Uqcrc2, Usp28, Vegfa, Vegfb, Vim, Vps29, Wsb2, Yaf2, Ywhah, Zfp91

Set: Phenacemide-400 mg/kg in CMC-Rat-Heart-5d
